Organism: Homo sapiens
Source: Enrichr library LINCS L1000 Chem Pert
Set type: genes differentially expressed after treatment with a drug or compound
Resource: https://clue.io/

Up-regulated or higher (59):
- MFAP3L (microfibril associated protein 3 like)
- LMOD1 (leiomodin 1)
- TSC22D3 (TSC22 domain family member 3)
- MAPK13 (mitogen-activated protein kinase 13)
- KRT14 (keratin 14)
- EPAS1 (endothelial PAS domain protein 1)
- FTH1 (ferritin heavy chain 1)
- PDIA5 (protein disulfide isomerase family A member 5)
- ATXN1 (ataxin 1)
- SLC25A4 (solute carrier family 25 member 4)
- CD58 (CD58 molecule)
- ASS1 (argininosuccinate synthase 1)
- ATP1B1 (ATPase Na+/K+ transporting subunit beta 1)
- CRISPLD2 (cysteine rich secretory protein LCCL domain containing 2)
- RHOQ (ras homolog family member Q)
- ZNF423 (zinc finger protein 423)
- STOM (stomatin)
- CRYAB (crystallin alpha B)
- NXN (nucleoredoxin)
- ATP2B4 (ATPase plasma membrane Ca2+ transporting 4)
- SPAG4 (sperm associated antigen 4)
- ITGAV (integrin subunit alpha V)
- NDRG1 (N-myc downstream regulated 1)
- CYP1B1 (cytochrome P450 family 1 subfamily B member 1)
- CEBPD (CCAAT enhancer binding protein delta)
- GPC4 (glypican 4)
- GLS (glutaminase)
- CREB1 (cAMP responsive element binding protein 1)
- ACTC1 (actin alpha cardiac muscle 1)
- SLC30A1 (solute carrier family 30 member 1)
- RIT1 (Ras like without CAAX 1)
- SLC38A1 (solute carrier family 38 member 1)
- IGFBP5 (insulin like growth factor binding protein 5)
- MAGED2 (MAGE family member D2)
- PEG10 (paternally expressed 10)
- PDCD4 (programmed cell death 4)
- TNS1 (tensin 1)
- DDR1 (discoidin domain receptor tyrosine kinase 1)
- CD59 (CD59 molecule (CD59 blood group))
- IFITM1 (interferon induced transmembrane protein 1)
- IL32 (interleukin 32)
- STAT3 (signal transducer and activator of transcription 3)
- ARID5B (AT-rich interaction domain 5B)
- AGL (amylo-alpha-1,6-glucosidase and 4-alpha-glucanotransferase)
- HACD1 (3-hydroxyacyl-CoA dehydratase 1)
- NEFH (neurofilament heavy chain)
- TPST2 (tyrosylprotein sulfotransferase 2)
- SGCE (sarcoglycan epsilon)
- LEPR (leptin receptor)
- H2AC6 (H2A clustered histone 6)
- LGALS3 (galectin 3)
- ADIRF (adipogenesis regulatory factor)
- CFB (complement factor B)
- SH3BGRL (SH3 domain binding glutamate rich protein like)
- DSTN (destrin, actin depolymerizing factor)
- CRABP1 (cellular retinoic acid binding protein 1)
- ISG15 (ISG15 ubiquitin like modifier)
- MN1 (MN1 proto-oncogene, transcriptional regulator)
- YPEL5 (yippee like 5)

Down-regulated or lower (83):
RFC3 MCM10 CHAF1A FOSL1 DKK1 FANCI CCND1 STMN1 CDK1 TIMELESS CENPU RFC4 NET1 PHLDA1 MCM3 CDC45 SNRPB ASF1B MAP7 MTHFD1 UNG JUN TCN1 CDC6 NEMP1
H2AX GINS2 UBE2C LMNB1 PRC1 MELK FEN1 LMNB2 DUT RNASEH2A DNAJC9 CEP55 ST3GAL5 ANPEP DTL DHFR FOXM1 MAD2L1 CCNA2 ZWINT ERAP2 RFC5 NT5E TRIP13 CDCA4
RRM2 TYMS PCLAF MCM7 MCM4 PBK DCK MCM6 MCM5 AURKB STX1A DUSP6 EZH2 TMEM158 MCM2 TOP2A PLK4 ETV1 GINS1 SPRY2 DHRS2 BRCA1 MAFF ATAD2 HMGA1
LIG1 RANBP1 CXCL8 CDC25A PARP2 ENPP1 PNP SLC20A1

Set: LJP006 HS578T 24H-selumetinib-3.33
